Organism: Mus musculus
Source: Enrichr library RNAseq Automatic GEO Signatures Mouse
Set type: genes differentially expressed between conditions of a GEO RNA-seq study

Up-regulated or higher (250):
2900026A02Rik, Abca7, Abcc4, Acadm, Acsl5, Adcy3, Adcy7, AIM1, Anln, Anxa2, Apol9a, Aqp1, Aqp5, Arhgef10l, Arl6ip1, Dok1, Arvcf, Asap3, Asf1b, Aurka, Aurkb, Bcar3, Birc5, Bmp4, Brinp3,
Bub1, Bub1b, Ca13, Ca3, Cadm1, Cadm4, Ccna2, Ccnb1, Ccnb2, Ccnd1, Cd34, Cdc20, Cdc25b, Cdca3, Cdca7l, Cdca8, Cdk1, Cenpa, Chtf18, Ckap2, Cks2, Col8a2, Cpt1a, Cxcl5, Cxcr4,
Cyld, D8Ertd738e, Dck, Diaph3, Dipk1b, Dlgap5, Dnajc9, Ect2, Emb, Epha1, Epha2, Eps8, Fancd2, Fmo1, Foxred2, Frmd8, Fscn1, Ftl1, Gadd45gip1, Gas2l3, Gas6, Gnai1, Gper1, Gpr137b, Grem1,
Gsta4, Gstm1, H1f1, H1f3, H1f4, H1f5, H2ac10, H2ac11, H2ac12, H2ac13, H2ac15, H2ac18, H2ac22, H2ac4, H2ac8, H2af-ps2, H2ax, H2bc12, H2bc13, H2bc14, H2bc15, H2bc18, H2bc22, H2bc24, H2bc3,
H2bc6, H2bc7, H2bc8, H2bc9, H3c1, H3c10, H3c11, H3c13, H3c15, H3c2, H3c3, H3c4, H3c6, H3c7, H3c8, H4c1, H4c11, H4c12, H4c16, H4c18, H4c2, H4c4, H4c6, H4c8, HIST1H2AP,
Hjurp, Hpse, Id2, Idh2, Igfbp2, Iqgap3, Isg15, Itga3, Katnb1, Kbtbd11, Kif11, Kif18b, Kif20a, Kif22, Kif23, Kif2c, Kif4, Kifc1, Knstrn, Kntc1, Lgals3, Lix1, Lrwd1, Lurap1l, Ly6a,
Man2b1, Mastl, Mcm6, Mcm7, Mcub, Melk, Hgf, Mgat4b, Mt1, Mt2, Mxd3, Myf5, Myh10, Naaa, Ncapg, Ncaph, Nde1, Ndrg2, Nek2, Neurl1b, Nfkbia, Nqo1, Nsg1, Nudt21, Nusap1,
Nynrin, Id3, Parpbp, Pax7, Pbk, Pclaf, Pcsk9, Pde4b, Pimreg, Pkn1, Plaur, Plcd1, Plcd3, Plin4, Plk1, Pola1, Pold1, Pole, Pparg, Prc1, Prdx2, Prl2c3, Prrg4, Prrx1, Ptgr1,
Ptgs1, Ptpn13, Pwwp3a, Pxdc1, Racgap1, Rad23a, Rasl11a, Rnaseh2a, Rtkn, Sack1d, Scarf2, Selenoh, Serpinb9, Sfrp1, Sfrp2, Spp1, Shc2, Sirpa, Slc16a3, Slc27a1, Slc44a2, Sord, Spag5, Spc25, Spint1,
Spock2, Srebf1, Srxn1, Stmn1, Stxbp2, Sulf2, Syne3, Tacc3, Tafa5, Tcaf2, Thbd, Tmpo, Tnpo2, Top2a, Trmt1, Trmt112-ps2, Tshz1, Tubb3, Uap1l1, Ubald2, Ugdh, Uhrf1, Wdr6, Zdhhc2, Zfp503

Down-regulated or lower (250):
Acta2, Vma21, Marchf11, Dlgap4, Ago2, Prkaa2, Fzd2, Fam167a, Dyrk2, Enah, F11r, Rflnb, Slc3a2, Pcdh7, Pacsin3, Cfh, Usp53, Col6a1, Jph1, Clic5, Adamts4, Zbtb18, Pxdn, Trps1, Scn7a,
Atosb, Pcdhb16, Gys1, Gng12, Dysf, Ppic, Dusp3, Cilp, Hspg2, Trio, Samd8, Tmem38a, Setbp1, Ryr1, Cdkn1a, Ube2d1, 2310022B05Rik, Mustn1, Rrp12, Synpo2, Unc13d, Itgb6, Jag1, Tpm1, Adamts16,
Nuak1, Alpk3, Col5a3, Ccn4, Mboat2, Smim10l1, Jcad, Ccn5, Mef2c, Syne1, Tagln, Anxa11, Mid1, Bcl6, Vamp5, mt-Atp8, Tnnc2, Egln3, Abra, Cd164, Slc7a1, Slc12a2, Tnnt1, Pde7a, Adamts2,
Slc2a6, Col3a1, Fn1, Taok1, Tgfb3, Susd6, Mtss2, Chpt1, Prag1, Tnnt2, Rassf3, Trim63, Cmklr1, Fst, Ube2g2, Myo18a, Sox11, Atp1a2, Adamts12, Scrib, Tars1, Zfp106, Pvr, Mef2a, Trim55,
Apobec2, Postn, Edil3, Prepl, Tmod1, Lrrn1, Mttp, Sparc, Fbln5, Slc49a3, Col8a1, Camk1g, Bhlhe40, Fyn, Aspn, Fam20a, Cobl, Tmsb10, Itgb1, G0s2, Col6a2, Angpt4, Cavin4, Mapt, Ube2f,
Rb1, Tg, Pdgfb, Neb, Lama4, Tbx15, Cers6, C1s1, Prune1, Sos1, Flnc, Myh7, Itga11, Fbxw7, Olfml3, Eda2r, Cpeb4, Fbn1, Inpp4b, Ntn4, Tubb6, Adamts14, Sgcg, C1ra, Samd4,
Ammecr1, Dlc1, Zfp568, Loxl2, Tmx4, St3gal5, Zfp697, Cemip, Pmaip1, Itga5, Dclk1, Shroom3, Cacnb1, Wdr44, Ldb3, Nav2, Hrc, Samd9l, Sort1, Wnk1, Trdn, Rap1gap2, Hivep2, Adamtsl2, Baiap2l1,
Nrap, Adss1, Nrep, Prelp, Dgkd, Tbc1d8, Actg2, Col1a1, Ccdc134, Atp2a2, Cotl1, Fat4, Gab2, Pid1, Inppl1, Lmod1, Mcu, Pdgfc, Porcn, Tpm2, Wnt9a, Kif26b, Thsd7a, Atp2a1, Pmepa1,
Hbegf, Emc2, Xirp1, Iffo1, Ankrd23, Dnajb5, 1110002E22Rik, Zfp275, Fam171a2, Ablim3, Trim54, Ttn, Pdzrn3, Tmem109, Myl4, Ccn2, Adgrg6, Pfkm, Sipa1l2, Gpm6b, Col4a2, Obsl1, Kctd11, Trp53inp2, Pygm,
Ccdc86, Edem3, Klhl31, Mllt11, Sik1, Cbx5, C1galt1c1, Igf2, Tead4, Slc7a5, Nupr1, Slc6a6, Myl6b, Itga6, Sema3d, Bgn, Arhgef6, Sh3pxd2a, Dip2c, Vcan, Gprc5c, Cd55, Fstl3, Bmpr2, Tnfaip3

Gene list: Investigate Regulated Casz1 C2C12 GSE126144 3
Study: GSE126144
